Organism: Homo sapiens
Source: Enrichr library L1000 Kinase and GPCR Perturbations
Set type: genes differentially expressed after knockdown, knockout, mutation or overexpression of the named gene
Resource: https://clue.io/

Up-regulated or higher (300):
DRD1 UBC RBX1 MAU2 STAT2 ELAC1 LAMTOR5 ACVRL1 ATP2B3 WNT3 SARDH TUB ZNF771 ZNF451 SCN2B TAAR5 SP3P RPA4 BAIAP2 ATXN3L GNAT1 DELEC1 PCDHGA11 PLA2G6 SLC6A13
UCN PRDM8 LINC00474 MYO7B GPC1 ARHGAP28 ST8SIA2 SLC19A3 RPL7A NR4A1 WNT1 ALDOAP2 KAT2A PPIL6 IL23A OTUD7B RUNX1 PPY2P MIER2 PITX3 CYB561 SCN8A NR2F6 RADX TAF1A
TEF MED12 DOC2A H2BC11 SIRT5 KCNK7 LLPH GP6 RUSF1 MIP PRDM9 IGHA1 XYLB RPS10 DYRK1A AVPR1A LOC400084 GABRG3 PAX3 MED25 TRIM48 CROCC LINC03124 USP2 PNLIPRP2
GLRA1 ARIH1 TEX41 HEXA-AS1 FKRP SLC17A9 LOC100131298 KCNV1 ZBP1 PYGO1 OR11A1 NR2C2 PPP2R5A WNT6 PCDHB6 LOC100287483 MYEF2 ZNF335 DLGAP2 HTR1A OR2H2 GLP2R CFAP74 CHRNB3 FAM215A
SNRPG GNL3LP1 PRICKLE3 GAPDH NOS2 CHRNB4 TBC1D22B RALGPS2 EPB41L4A NUDT7 RPS28 FSCN2 OR7A10 GRIN1 MAPK4 RFX3 ENTREP2 ZBTB32 VPS53 OPRK1 RIMS1 SLC16A8 MSH4 H4C7 CACNA2D1
HIF3A C14ORF56 PCDHGA1 HNF1A CHORDC1 RAB6A NUP205 HTR4 CELA2B HBB FARP2 HLA-DOA CCT8L2 ADAM2 H2AC16 C22orf31 NIPAL3 ASMTL-AS1 ZNF134 H2BC3 COQ8B FOXD2 POFUT2 ZC3HAV1 TTC22
MAMLD1 C19orf73 SPTBN5 F11 OR10C1 LBX1 LINC01558 HES2 P2RX2 PPP4R2 SPATA31F2P OPRD1 LCAT EFNA2 LOC100130354 PRMT8 RAB35 ZNF614 LRRC23 HGC6.3 H4C4 PLEKHH3 KPNA5 FBXL18 NAG18
ZNF549 TRIM66 POU3F3 STATH MRPS22 ZNF407 ZNF154 SLC49A3 JAK3 BOK TMEM238L HIC1 CTAGE11P PEX16 UNC5C SCNN1D H4C1 KLF15 KCNIP2 RXFP3 LATS1 FAM182B RFPL1 LFNG TBX1
PFDN6 ACADS MMP27 ARSB MLNR RASGRF1 P2RX6 GABRG2 GTPBP1 PCDHGA10 PTPRS EIPR1 FASTKD4 GPT DNAH17 LOC399904 FOXJ1 H2AC4 OR7C1 CRACDL FOXB1 PLAC1 ZNF440 SMARCAL1 PMS2P2
RGR VENTXP1 NACA CACNG5 EXTL1 SEC14L3 NEUROG3 RBBP9 YY2 SEC14L4 SLC12A3 RRAGB BTG4 GPR6 YY1 KCNE1 GAD2 DCLK2 DPYSL4 RPS2P45 DRD3 GFRA2 BRF1 LY6G6E FGFR4
AVPR2 TAOK2 H2AC15 ENTPD7 LOC389906 PDE10A GPLD1 ZXDB SPIN2A TMEM143 ADAMTS8 PPIAL4A PARP3 IDUA EMX1 DZANK1 ANKMY1 FLJ11710 SPHK2 CRYBA1 ADAMTSL2 RPS18 CCT8 GHSR HTR7
JPH3 ABCB11 HMGXB3 VWA7 CACNA1B COX7A2 IL12RB2 ZNF471 PTPN14 DKFZP434A062 UBXN1 ELOA2 GUCY1A2 H2BC13 CABP2 NTN3 CXCR3 MGAT3 RGS14 TRAPPC6A SSX7 RAD52 OPN1SW AOC4P LZTS1

Down-regulated or lower (299):
ABCD4 ACBD4 ACOT11 ACRV1 ACTG1 ADAM15 ADAM22 ADAM29 ADAM5 ADAMTSL4 ADGRV1 ADRB3 ALPK1 AMHR2 ANKRD40CL AP1B1 AP4S1 APBB2 B3GALT5 B4GALNT1 BCAP29 BLTP3B BLVRA BNIP3 BTD
CA5B CACNA1A CACNA1S CACNG1 CAMK2A CASQ1 CCR4 CD101 CDK5RAP3 CDKL2 CEACAM4 CEP41 CETN1 CHRNA2 CLCN1 CLPB CLTB CNDP2 CPLANE1 CRHR2 CRYGC CSDC2 CSF1 CST8 CXCL5
CYLC1 CYLC2 CYP2U1 DAZAP1 DBT DDX49 DENND6B DGCR11 DIAPH3 DMC1 DNAAF8 DOCK6 DRP2 DUS4L ECH1 EEF1B2 EEF1G ELAC2 EOGT EPHA5 EPM2A EXOSC4 EZH1 F7 FAM135A
FAM153A FAM224A FSCN3 FSTL4 G6PC2 GCNT4 GDAP2 GJA9 GLP1R GLRA2 GLRA3 GLRB GNAT2 GNGT1 GNRHR GP2 GPATCH2L GPATCH4 GPR107 GRM7 GSN-AS1 GSTM4 GSTZ1 H2AP HCG4B
HCG9 HFE HNRNPA2B1 HOXC5 HPSE2 HS3ST3B1 HSD17B14 HSDL2 HTATSF1 HTR3B IBTK ICA1 IFNA17 IFNA21 IFNA5 IFNA7 IGHG1 IHH IKZF2 IL17A IL1RAPL2 IL21 IL22 IL25 IL27RA
IL3 IL5RA JMJD6 JPT2 KANSL3 KCNA10 KCNAB3 KCNB2 KCNJ10 KLHL22 KRT37 KRTAP5-9 KYAT1 L2HGDH LAMB4 LGALS13 LGALS14 LINS1 LMX1B LOC100131825 LOC100507284 LRRC20 LRRN2 MAN1A2 MASP2
MAST2 MBOAT7 MED14 METRN MIA2 MOB1A MPP2 MTFR1 MTHFD2 MTNR1A MUL1 MYCBP MYL3 MYOZ3 NASP NCKIPSD NOL10 NRAS NSUN7 NUMB NUP54 NUP85 NUP88 ODAD2 OPRM1
OR10H3 OR12D3 OR1A1 OR1A2 OR1E1 OR1F1 OR1F2P OR1G1 OR2S2 OR5I1 PAX4 PCNX2 PDC PGM5 PIGO PKD1L1-AS1 PLA2G12A PLA2R1 PLAAT2 PLS1 PLSCR2 PRDM14 PREX2 PRKACA PRR3
PRR34 PRY PSG11 PSORS1C1 PTGER3 PTPN1 QTMAN RAB28 RAD23A RAD54L2 RBMY2FP REG1CP RERE RHO RIPPLY3 RNF185 RNF39 RPL27 RPL28 RPS15A RPS24 RRH SCN7A SEMA4F SERGEF
SHCBP1L SHOX SIRT6 SLC18A1 SLC25A30 SLC25A31 SLC25A6 SLC35D2 SLC35F6 SLC39A9 SLC6A20 SMAD4 SNTB2 SNX16 SNX29 SNX29P2 SOCS6 SOX5 SP2 SPDEF SPEG SPO11 SSRP1 STAM2 STAMBPL1
SYT13 TAS2R1 TAS2R4 TBC1D1 TEDAR TG TGFB2 THRA TIGD6 TIMM8A TLN2 TMEFF1 TMEM156 TMEM214 TMF1 TNFSF12 TNR TRAPPC9 TRIM33 TRPC3 TRPC7 TSBP1 TSSK1B TUBA1B TUBA1C
TXK UBE2D1 UBE2D4 UBE3C UBOX5 UBQLN3 UCP1 UNC93A UPK2 VDAC1 VPS16 VPS45 WDR4 ZBTB14 ZIC4 ZNF287 ZNF3 ZNF343 ZNF484 ZNF701 ZNF835 ZNF839 ZPBP ZSWIM1

Gene set: PRKACA knockdown 96h MCF7
